Organism: Homo sapiens
Source: Harmonizome dataset LINCS L1000 CMAP CRISPR Knockout Consensus Signatures
Set type: gene perturbation
Association: gene-gene associations by differential expression of gene A following perturbation of gene B
Measurement: gene expression by L1000 assay

Increased expression (250):
MAP7 AKAP8 WASHC4 NFATC3 CXCL14 SLC1A1 RAD23B CPS1 TBL1X PLA2G2A CCL4 RBPJ HS2ST1 NUSAP1 NPY PON3 GRB14 YBX3 RAD23A FABP4 SLC27A2 HOPX MAP3K5 SFTPA2 ADGRG2
NNT TPD52L1 SH3BGRL CLU SLC16A6 KDELR3 PXMP2 TARS1 NQO2 FBXL5 DMTF1 RHOA TMPRSS11E F13A1 GPM6A TSPAN13 AQP3 CYTL1 GOLM1 EXPH5 OSBPL8 PDE4D P4HB FNDC3A TNF
SPINK2 ZDHHC6 CD164 TSPAN12 GALNT7 AKR1B1 ACSL1 DYNLT1 PLCB1 TMPRSS2 LRP5 SPTSSA SPRR2B SRRM2 RACGAP1 GSTA4 LPCAT1 GSTA1 ZDHHC11 ARPP19 RPS6KA5 MAOA CAMKK2 ASPH TXNIP
PDE10A MTCL1 CLDND1 SFTPB MIOS RARRES2 BRD4 AMACR NNMT FZD5 CHD9 RETREG2 PURA MT1M SC5D CYP3A4 ARG2 CASP2 LTB GOLPH3 MRPL42 GNA11 ACSL5 ITPR1 CEACAM6
FHL1 TCF12 IMPA2 GSTT1 TSPAN6 REEP1 TMSB15A SFTPC HLA-B TMEM100 REV1 EZH2 NMT2 SMARCC2 LUC7L3 RIDA ZDHHC17 TARP SLC33A1 MSX1 ZNF84 LOXL1 GGH SPARCL1 SPRED2
TDO2 PEX3 BZW1 HTATIP2 CRYAB MED13L SLC6A8 PHACTR2 CTH SLURP1 NKTR TXNDC9 USP7 TCIM BCL7B HSPA4L PIP4K2A SLBP DEAF1 ZEB1 CD55 RETREG1 NDUFS4 SERPINI1 GNMT
CAPRIN1 HDDC2 ARL1 PNN NSMF SLC7A5 CYP2A6 PRC1 CCNB2 BCL11A SHROOM2 SETD5 MTARC2 TUBA3D CENPU PLA1A NUDT9 NTAN1 CACNB2 WDFY3 FOXF1 TMEM267 ST3GAL5 LONP2 ARHGEF12
SIAH2 G0S2 PMF1 DLST DPP4 FASTKD3 PYROXD1 SUZ12 CD81 ZBTB20 CDK17 HS3ST1 ACAT2 MCOLN1 GTF2H5 HPGD SIRT3 SKI PRPF3 FGFR1 FGF13 PEX7 ARPC3 PIP NOTCH2NLA
STK39 EDRF1 CYB5A SECISBP2L PPARG ARG1 EIF4G1 MAGEB2 EMID1 LPP SMC1A KANSL2 INPP5A AZGP1 CEP350 CCL13 MAD2L1 HLA-A PDHX ADIPOR2 SUCO TMX1 HNRNPH3 NPC1 CNPY3
GPX3 SRSF1 ANKRD28 HSPB8 OPN3 C4BPB APLP2 COCH ITGB3BP FIP1L1 SEPTIN10 HPN RPRD2 KANK2 TCL1A NVL PPP3CA SNAP23 KIF5B DMBT1 TGM2 SCFD1 DES ARPP21 ATP1B3

Decreased expression (250):
PTGS2, S100A8, WDR7, CX3CR1, SRC, FCGBP, RRAGA, LCN2, NID2, C3, PEG3, SERPINA1, CDH1, DLK1, PADI2, THBS2, GABRP, CYP4B1, BHLHE41, GPRC5A, MXRA5, LGALS13, TFRC, OXA1L, HTRA1,
CTSD, OLFM4, CEBPB, TADA2A, CSTA, SRPX, THBS1, PNMA8A, EIF5A, RTN1, GPX2, ANXA1, PPIF, S100A9, PLK1, DOK5, LHFPL6, CLTB, AREG, ADD3, SFRP4, IGFBP6, DACT1, DHRS2, HSPH1,
RGS4, IRAK3, PAK1, KRT15, ALCAM, RARRES1, AKT3, H1-10, PFN2, LGALS3BP, HLA-DQA1, PLAT, FXYD5, CRABP1, CFI, FXYD3, SNAI2, PROM1, NT5E, DEPP1, LGALS9, AK4, BTG2, TPBG, MDFIC,
WARS1, SELL, OGN, ECM2, AMIGO2, NID1, RCAN1, FIS1, IER5, GAS1, DENND2D, JAG1, SERPINB5, OPHN1, HDAC9, MAB21L1, GADD45A, ISL1, CTSS, FGL2, ASAP2, CDH3, CFB, TRIB2, MUC16,
VCL, COL14A1, SSPN, NPY1R, TP53I3, PLPPR4, SELENOW, BAMBI, MAFB, STC1, PLXNB2, PNMA2, JAK2, AHCY, DKK1, SEMA3C, EGR2, C7, DIPK1A, TM4SF1, C2CD2, BEX4, KIAA0930, GPI, SRPX2,
VSNL1, DHRS9, CPQ, ARID4A, AHR, SULF1, AKR1C2, CXCL10, PLXNA1, SLC5A6, DNAJC6, HSPA8, DPYD, ROBO1, AHNAK2, PABPC4, ITGA4, TOX, GATA6, ATF3, SQSTM1, BRCA1, RHOBTB1, SHOX2, RNASE6,
SCPEP1, CLEC7A, PTK2B, DUOX2, ICAM2, TNFSF10, IPO13, CXCL1, C14orf132, KLF2, DDX21, AFP, COL6A3, RNF144A, KLK10, IGFBP5, CRELD2, ETHE1, ANPEP, GEM, ZEB2, ELF1, GIMAP6, PDLIM4, CILP,
MMP9, MDK, GALC, CTSK, PLAAT4, KDSR, CALR, PSTPIP2, ADAT1, ARMCX1, ST18, TRIM29, IGLL1, NRN1, NBEA, ZBED2, MUC4, NEFM, CCR2, TXNL1, INA, SERPINA3, H1-2, FGFR4, PID1,
KDM5D, CD4, ZFP36L2, OBSL1, PLK2, NPTX2, ZNF217, BIK, TLR4, EYA2, CYP27B1, FKBP9, OLFML2A, NARS1, TNFAIP2, PDGFRL, SAMHD1, PRRG1, SQOR, PTGER4, RECK, TMT1A, STS, DNAJB4, PCSK2,
ARHGAP15, VWA5A, EFHD2, SORBS3, P2RY13, TLR5, TSPO, AMPH, TXLNA, DCN, MMP10, COL16A1, OAT, MYOF, VAMP1, EGR1, TUBB6, NCF2, PDE4DIP, GPRASP1, SCGB2A1, DMD, POU2AF1, SLC6A14, ZIC1

Gene set: IL17RA
interleukin 17 receptor A. Interleukin 17A (IL17A) is a proinflammatory cytokine secreted by activated T-lymphocytes. It is a potent inducer of the maturation of CD34-positive hematopoietic precursors into neutrophils. The transmembrane protein encoded by this gene (interleukin 17A receptor; IL17RA) is a ubiquitous type I membrane glycoprotein that binds with low affinity to interleukin 17A. Interleukin 17A and its receptor play a pathogenic role in many inflammatory and autoimmune diseases such as rheumatoid arthritis. Like other cytokine receptors, this receptor likely has a multimeric structure. Alternative splicing results in multiple transcript variants encoding different isoforms. [provided by RefSeq, Feb 2014] (NCBI Entrez Gene Database, 23765)
Link: https://ncbi.nlm.nih.gov/gene/23765
